# BRD-K90382497_GW-843682X_SKBR3_24_h_3.33_um

Organism: Homo sapiens
Source: Harmonizome dataset LINCS L1000 CMAP Signatures of Differentially Expressed Genes for Small Molecules
Set type: small molecule perturbation
Association: gene-small molecule associations by differential expression of gene following small molecule perturbation
Measurement: gene expression by L1000 assay

Increased expression (51):
1060P11.3 ABL1 AHNAK2 AKAP12 AURKA AXL BMP2 CAVIN1 CCL2 CCNB1 CD24 CD38 CDC20 CHST2 COTL1 CXCL3 CXCL9 DENND1B DKK1 DNAJB2 DUOX2 FERMT2 FHL2 FOLR1 GADD45A
GADD45B GAL GBP1 GLIPR1 HLA-DQA1 HMGN3 ITGAE MYL9 PDLIM4 PLA2G2A PLK1 PTGIS PTGS1 PYGL SERPINE1 SMAD3 SOX9 TAGLN2 TFF1 THBS1 TSPAN8 TUBA4A TUBB2A TUBB6 UCHL1
UPP1

Decreased expression (48):
AKR1C3, AQP3, ATXN1, BCL6, CD99, CHN1, CLDN3, CNDP2, COL6A3, CXCL14, CYB5A, DDX3Y, DUSP2, EIF1AY, FABP4, FAS, FXYD3, GSTA4, GUSBP3, H2BC12, H2BC12L, HERC5, IFI44L, IFIT1, IFITM2,
IGF1, ISG15, KDM5D, LRIG1, LRRC17, MAOA, MARCKSL1, MX2, NAMPT, PAPSS2, PIK3R1, PLCB1, PROM1, RPS4Y1, S100A9, SCAND1, SCGB2A2, SLC1A1, SMPDL3A, TACSTD2, TFAP2B, VLDLR, XBP1
